CPC008 VCAP 24H-ncgc00182361-01-10.0
Homo sapiens, Enrichr library LINCS L1000 Chem Pert

Set type: genes differentially expressed after treatment with a drug or compound
Resource: https://clue.io/

Up-regulated or higher (84):
- ADCY9 (adenylate cyclase 9)
- CCND2 (cyclin D2)
- AVEN (apoptosis and caspase activation inhibitor)
- EP300 (EP300 lysine acetyltransferase)
- NRSN2 (neurensin 2)
- STX1A (syntaxin 1A)
- DICER1 (dicer 1, ribonuclease III)
- POLD4 (DNA polymerase delta 4, accessory subunit)
- ALOX5AP (arachidonate 5-lipoxygenase activating protein)
- NTRK2 (neurotrophic receptor tyrosine kinase 2)
- ERG28 (ergosterol biosynthesis 28 homolog)
- P4HA2 (prolyl 4-hydroxylase subunit alpha 2)
- CEP104 (centrosomal protein 104)
- ASIC2 (acid sensing ion channel subunit 2)
- ADRB3 (adrenoceptor beta 3)
- CASKIN2 (CASK interacting protein 2)
- KALRN (kalirin RhoGEF kinase)
- RPAP1 (RNA polymerase II associated protein 1)
- ID4 (inhibitor of DNA binding 4)
- KCND3 (potassium voltage-gated channel subfamily D member 3)
- RGS10 (regulator of G protein signaling 10)
- DTL (denticleless E3 ubiquitin protein ligase adapter)
- ADH5 (alcohol dehydrogenase 5 (class III), chi polypeptide)
- CTTN (cortactin)
- OXA1L (OXA1L mitochondrial inner membrane insertase)
- TFDP1 (transcription factor Dp-1)
- ERGIC3 (ERGIC and golgi 3)
- CNOT8 (CCR4-NOT transcription complex subunit 8)
- NOC2L (NOC2 like nucleolar associated transcriptional repressor)
- CIC (capicua transcriptional repressor)
- HSPG2 (heparan sulfate proteoglycan 2)
- NRTN (neurturin)
- DNAJC6 (DnaJ heat shock protein family (Hsp40) member C6)
- IFI44L (interferon induced protein 44 like)
- CD81 (CD81 molecule)
- NPAS1 (neuronal PAS domain protein 1)
- ADCK2 (aarF domain containing kinase 2)
- MVB12B (multivesicular body subunit 12B)
- ODR4 (odr-4 GPCR localization factor homolog)
- DUT (deoxyuridine triphosphatase)
- BCR (BCR activator of RhoGEF and GTPase)
- CACNA1I (calcium voltage-gated channel subunit alpha1 I)
- INHBE (inhibin subunit beta E)
- ERLIN1 (ER lipid raft associated 1)
- MAGOHB (mago homolog B, exon junction complex subunit)
- AASS (aminoadipate-semialdehyde synthase)
- MBNL2 (muscleblind like splicing regulator 2)
- PTK2B (protein tyrosine kinase 2 beta)
- ATAD2 (ATPase family AAA domain containing 2)
- ANKRD12 (ankyrin repeat domain 12)
- ALDOB (aldolase, fructose-bisphosphate B)
- CEP97 (centrosomal protein 97)
- B9D2 (B9 domain containing 2)
- GLRA3 (glycine receptor alpha 3)
- CD40 (CD40 molecule)
- C5 (complement C5)
- TAF1A (TATA-box binding protein associated factor, RNA polymerase I subunit A)
- PPP1R14B (protein phosphatase 1 regulatory inhibitor subunit 14B)
- DAXX (death domain associated protein)
- LOC100170939
- CLN3 (CLN3 lysosomal/endosomal transmembrane protein, battenin)
- CHIC2 (cysteine rich hydrophobic domain 2)
- METTL4 (methyltransferase 4, N6-adenosine)
- CNTN1 (contactin 1)
- OXCT1 (3-oxoacid CoA-transferase 1)
- STAT5B (signal transducer and activator of transcription 5B)
- BNC2 (basonuclin zinc finger protein 2)
- APOBEC3G (apolipoprotein B mRNA editing enzyme catalytic subunit 3G)
- LHX1 (LIM homeobox 1)
- LYRM1 (LYR motif containing 1)
- CDHR1 (cadherin related family member 1)
- ABCA1 (ATP binding cassette subfamily A member 1)
- MYLK (myosin light chain kinase)
- CD63 (CD63 molecule)
- CDH15 (cadherin 15)
- SYNGR3 (synaptogyrin 3)
- IDH2 (isocitrate dehydrogenase (NADP(+)) 2)
- EGFR (epidermal growth factor receptor)
- EI24 (EI24 autophagy associated transmembrane protein)
- ATP5MJ (ATP synthase membrane subunit j)
- CANT1 (calcium activated nucleotidase 1)
- PLEKHH3 (pleckstrin homology, MyTH4 and FERM domain containing H3)
- LOXL1 (lysyl oxidase like 1)
- FOXC2 (forkhead box C2)

Down-regulated or lower (50):
INTS3, CHMP6, ADGRL2, ZNF783, ZNHIT6, ZRSR2, HGF, AIM2, CGREF1, SPTAN1, ZYX, ZSCAN16, MOCS2, ATP6V1E1, ZNF79, ZSCAN12, ZNF839, SESN1, ZPBP, ARHGAP19, SMNDC1, MAPKAPK2, RECK, ZNHIT2, ZNF787,
IPO13, CMPK1, CEP164, ZNHIT1, CPSF7, CNOT4, IGFBP1, DCLK1, GAPDH, LMF2, ALDH3B1, DOCK9, FCER1G, ARHGAP22, COPB2, AQP1, CDK1, HAUS6, AOX1, FAM149A, CCNH, ZNHIT3, C2, POLR1HASP, QTGAL
